Bosutinib
Homo sapiens, Enrichr library Proteomics Drug Atlas 2023

Set type: proteins whose abundance changes after treatment with a compound
Resource: https://www.nature.com/articles/s41587-022-01539-0

Up-regulated or higher (149):
BMPR1A TNFSF9 TNFRSF10D SQLE DERPC APOE THAP9 TNFRSF10B TMT1A APLP2 RNF19A GSS FAT1 H1-0 SERINC1 SYN2 OPTN FGB TMEM59 PDCD4 CLK1 PLD3 NECTIN3 ALDOC PSAP
TMUB1 LPIN1 UNC5B NOTCH3 SQSTM1 SDC4 SEMA3C TRIM2 CD81 TSPAN3 SLC43A2 RNASE4 STARD4 DNAH12 CRIM1 NEO1 AZGP1 SDCBP FN1 BHLHE40 TAX1BP1 IFNGR1 RELT THBS1 AGRN
CCPG1 HGFAC CD63 CERK RNF130 PBXIP1 CD46 SLC38A2 SCD IDI1 SBSN TGFBR1 SULF2 FBXL20 ITM2C ALDH3B1 CYP51A1 CDKN1B SERINC3 PSMC1 COL14A1 CCDC158 ACSS2 CLSTN3 TP53I3
B4GALT5 HAL PTPRF NDFIP2 MAP1LC3B2 TMEM248 TIMP2 WIPI1 FGG FGFBP1 RHOB SEMG1 C4BPA ACVR1B TIMP3 ITM2B BMPR1B LRIG3 LAPTM4A PCSK9 APOB SPINT2 GINM1 SLC26A11 GRN
RNF149 FBXL2 VTN ERG28 INPP5J TNFRSF21 HSPG2 NBR1 TMEM185B MAP3K1 PCMTD2 HMGCS1 FGFR4 CLDND1 MTHFR NCOA4 CLK4 IL10RB MSMO1 PLEKHA2 LDLR PTPRS IDH1 F5 LSS
APP CALCOCO2 F2 CDKN1A MFGE8 DHCR7 OSMR LRP10 PLEKHB2 FDFT1 MVK NDFIP1 NR3C1 HMGCR UGCG PTTG1IP ADGRG1 IGFBP5 CLU CYP24A1 AREG PRSS8 CLK3 PHLDA3

Down-regulated or lower (148):
AEN, AKAP6, AMD1, ANLN, ARHGAP11A, ATAD2, AURKB, BAIAP2, BARD1, BCAR1, BCAR3, BRIP1, BTG3, BUB1, BUB1B, CBX2, CCNA1, CCNA2, CCNB1, CCNB2, CCNE1, CCNE2, CDC20, CDC25B, CDC6,
CDC7, CDCA2, CDCA3, CDCA5, CDK14, CENPE, CENPF, CEP55, CKAP2, CKAP2L, CKS2, CLSPN, CTNNAL1, DBF4, DCLRE1A, DEPDC1, DIAPH3, DLGAP5, DNA2, DONSON, DPY19L2, DTL, DUOX1, E2F2, E2F7,
ECT2, ENC1, ENO1, ERRFI1, ESCO2, ETV5, EXO1, FANCM, FBXO5, FOSL1, G2E3, GATC, GMNN, GREB1, GSE1, GTSE1, HAUS1, HELLS, HGH1, HMMR, HPSE, JAK2, JPT1, JUNB, KIF11,
KIF18B, KIF20B, KIF22, KIF2C, KIFC1, KLF16, KNL1, LRR1, MAP3K9, MCM10, MCM8, MELK, MGLL, MIS18BP1, MKI67, MLPH, MTFR2, MUTYH, MYBL2, NEIL3, NET1, NR2F2, NRP1, NUSAP1, ODC1,
PABPC1, PCLAF, PIMREG, PLK1, POLQ, PPP4R4, PPRC1, PRR11, PTTG1, RAD51, RAD51AP1, RAD54B, RADX, RESF1, RFWD3, RRM2, SACK1D, SASS6, SATB2, SERPINE1, SGO1, SGO2, SKP2, SLBP, SLC25A36,
STIL, SYTL3, TACC3, TK1, TNS4, TOP2A, TPX2, TRAIP, TRIB1, TROAP, TTK, UBE2C, UBE2S, UBE2T, USP1, USP37, WDR76, YAF2, ZFAND5, ZFP36L1, ZMYND19, ZNF189, ZWINT
